Organism: Homo sapiens
Source: Enrichr library LINCS L1000 Chem Pert Consensus Sigs
Set type: genes differentially expressed after treatment with a drug or compound
Resource: https://maayanlab.cloud/sigcom-lincs/#/Download

Up-regulated or higher (249):
LMO2 NAT1 TSC22D3 ABCA3 AGL DNM3 EFEMP1 ALCAM MLF1 RGS13 TUSC3 DAP EVI2A MS4A1 IL6ST MSLN ORMDL2 DNAJA3 LDLR MMP7 MAFB ALOX15B RIPK2 SCNN1A SLCO3A1
FADS3 MYBL1 MBOAT2 UBE2H PXDN DCAF6 SOBP ESR1 DDX10 TIMM22 RBX1 LIPA NRGN LY86 TCIM RETREG1 TCEAL9 BST2 CAPG DCPH1 CDKN3 CXCL13 ANOS1 FOLR1 HOPX
LIMS1 ELF3 NPY1R CXCL14 CD9 LYZ C3 CD55 RFTN1 CRYM TNNT1 SHB TXNDC9 HACD3 CDS1 PSD3 GPRC5A TBC1D8 SFRP1 LDOC1 WWC1 TRPS1 PRKCI DRAM1 CIAPIN1
KDM5D SLC35F2 CTSC SGCE PLEKHF2 PRKAR2B CPS1 BIK MRPS16 GULP1 SCG5 MAP3K7CL HSPA4L SFTPC ABLIM1 CHIT1 CYB5A OSMR PLAAT1 SEZ6L2 LMO4 MED21 CPVL HNMT GABRP
SLN COL4A5 RELB DDX3Y ARHGEF3 BCL6 RPA3 TFPI MEX3D ITGAE EHF SELENOW MB AUH CTSH CPM IKBKE SLC24A3 APOC1 FBP1 IFT57 SCARB2 EGFR ETS2 SGK1
MYBPC1 MT1HL1 EFHD1 RPS6KA2 SDC1 CCDC6 BEX3 CCNB2 ANKRD10 SCGB1A1 MOCS2 MTUS1 MYOF SULT1C2 EZR MT1G SYT1 TMEM176B PBK LYPLA1 TACSTD2 ARNT2 NDUFA7 HPRT1 OLFM1
DLK1 PDE2A SLC34A2 UNC13B ELOB TOX COL10A1 UQCR11 SERPINA5 PLPP2 P2RX5 SH3TC1 FBN1 ASCL1 INSIG1 LIMCH1 ST6GALNAC5 FXYD3 SH3BGRL WASL ARHGAP29 SFTPA2 ANXA3 EXPH5 MUC5B
ARHGDIB SLPI AP1M2 GSTM3 PRSS8 TNFSF10 TLR4 RGS4 BANK1 WFDC2 LPCAT1 CKS2 NMU MGP SC5D USP9Y SMYD2 PDGFC MT1H FBXO11 TAGLN2 TBC1D9 BICD1 IGF2BP3 ADAM9
IL1R1 EIF4G1 F3 LRIG1 NUPR1 DPYD RPRD1A SFTPB SERPINA3 VAMP8 KRT7 UCP2 EIF1AY MT1F NLGN4X SUSD4 CLDN3 PEG10 RASGRP1 AMIGO2 WASF1 ZCCHC10 PCSK6 TMEM100 LGALS1
RAB33A BASP1 PLAAT4 ETNK1 GOLM1 EFNA1 HMG20B IFIT2 ENC1 GALNT7 MME PNMA2 FLRT3 PTPN13 CXCL9 NR2F2 MT1E TPD52 C4BPA ATG5 DPY19L4 DNM1L PLAU RPS4Y1

Down-regulated or lower (239):
ABCB1 ABCC2 ADA2 ADH1B ADM AEBP1 AGTR1 AKR1B1 AKR1B10 AKR1C2 AKR1C3 ALDH1A1 ALDH2 ANKRD11 ANPEP AOC3 AP1S2 APOLD1 ASPH ATP10A ATP1B3 ATP8B1 BHMT2 CALML3 CASP2
CCDC69 CCR7 CD200 CD36 CDH17 CEACAM6 CENPB CES1 CHAC1 CHRDL1 CNN1 COL6A1 COL6A2 CORO2B COXFA4L2 CRCT1 CRISPLD2 CSGALNACT1 CSNK2A1 CST7 CTR9 CTSZ CXCL12 CXCL5 CYC1
CYP1B1 CYTL1 DCT DDX3X DES DHDDS DKC1 DLD DSP DUSP22 DUSP6 E2F2 ECI2 EDNRB EED EHBP1 EIF1AX EIF2S3 EIF3A EML1 EPB41L3 EPHX1 ETFB FABP1 FERMT2
FEZ1 FGF9 FKBP11 FMO2 FMOD FOSL1 G0S2 GAS6 GCG GJA1 GLDC GNG11 GPI GPM6B GPX2 GYG2 GZMB HACD1 HACL2 HEPH HEY1 HLA-A HLA-DPB1 HLA-DQA1 HLTF
HMOX1 HSPA1A HSPA2 ID4 IDH3B IGHMBP2 IGLL1 IRF4 ITGA5 ITM2A JAM3 JCAD KANK1 KCNMB1 KDM5C KDM6A KRT5 KRT6A LAMA4 LAMB1 LEF1 LGR5 LMOD1 LRRN3 LXN
MAGED1 MAMLD1 MAN1A1 MAN1C1 MARCKSL1 MAST4 MBNL2 MCOLN1 MID1 MMP12 MMP3 MRPS2 MUC2 MX1 MYLK MYO5C NAE1 NAMPT NDN NDRG1 NEO1 NGRN NID1 NID2 NLRX1
NOP56 NOSIP NPTX2 NUCB2 ODC1 PAK1 PBX3 PCK1 PCNA PCOLCE2 PCP4 PDZRN3 PERP PGAM1 PI3 PLIN2 PMP22 PNMA1 POLR1D PPARG PRAME PRSS3 PRUNE2 PTGIS PUDP
PUF60 RASA4 RBM34 RBP4 RCAN1 REG1A REG3A RNF125 RNF128 RPS5 RRM1 RRM2 RXYLT1 S100A7 SAMM50 SATB2 SELL SERPINB2 SERPINB3 SERPINB4 SLC25A6 SLC2A3 SLC37A4 SLC38A10 SLC5A6
SMC1A SMTN SNAI2 SORBS1 SPON1 SPRR1A SPRR1B SPRR2B SQSTM1 SRPX STEAP1 TARDBP TBC1D4 TCN1 TDG TES TFF1 TGFBR3 TOR1AIP1 TPM2 TSPAN7 TTR TUBB TUBB4B TUBB6
UBE4A UNG USP47 USP7 VIL1 VPS16 WNT5B WSB2 YWHAE ZEB2 ZNF266 ZNF331 ZNF652 ZRSR2

Set: Quinoline
